Organism: Homo sapiens
Source: Enrichr library LINCS L1000 Chem Pert
Set type: genes differentially expressed after treatment with a drug or compound
Resource: https://clue.io/

Up-regulated or higher (74):
ABCA5, ABCA6, ABHD2, ACSF2, ACTL7A, ADAMTS8, ADAP2, AGRN, AHSA1, AMZ2, APEH, ARHGEF10, ART3, ATOSB, ATP2B4, ATP6V1E1, ATXN7L1, BID, BNC2, BNIP3, C10orf95, C1orf56, CADM4, CASKIN2, CCDC144A,
CLN3, COBL, CR2, CTSS, CUL9, DICER1, DPYSL4, DTNB, DUSP22, EIF4E, EOLA1, EPB41L1, ESR1, FOXF1, IFNA2, IL16, ITGA5, KAT7, KHDRBS3, LMO4, LOXL1, MBNL1, MLNR, NOX4, NPRL3,
NR0B1, NR0B2, OLFML2B, OTOF, PACRG, PAX4, PGM1, PIP4K2C, PRMT2, PRY, PTK2B, RASGRP2, RBMS1, SH3BP5, SHTN1, SOS2, SOX11, SPDL1, USP14, WFDC8, ZKSCAN5, ZNF839, ZNF93, ZRSR2

Down-regulated or lower (161):
COPE, CAP2, EPB41L1, ADAM5, DDOST, FN1, HMGCS1, WASHC4, FUS, CCL18, ANKRD36BP2, ARSD, RAB4A, DCAKD, CCT3, CEP83, ARHGAP33, TMCO1, AUP1, CERS4, GPATCH3, AKAP8L, SATB1, BTN3A1, DUSP11,
CCDC15, ABCF2, EBF2, GZMA, BABAM2, ATP6V0A1, GJB3, CXCR3, NOTCH1, FLI1, IGHM, TEAD3, CROCC, GRAMD1C, MAPK13, BECN1, PGAP4, LIN7A, AKR1D1, LINC00588, C2CD5, H2BC5, ARHGAP35, CIRBP, CLDN18,
DUSP3, PGRMC1, KIR3DL1, AHCYL2, MRPS16, TPD52L2, ATN1, TAX1BP1, TM4SF1, REX1BD, DGCR6L, TIMM17B, ITCH, COA1, MTCL1, KHDC4, TFDP1, EN1, RAI14, AMD1, MNAT1, ALDH7A1, ADAMTSL3, HLA-DRA, AVEN,
CASP2, APPBP2, ARHGEF18, CUL4B, DLEC1, DUS2, HMGCR, ANK2, BLVRA, DENND3, ALOXE3, DCAF15, IL1R1, ADAM12, DUSP4, RALA, ETS2, DKK3, RXYLT1, BHMT2, CADM4, BCKDHB, CISD1, BACE2, PIN1,
AKAP17A, CYP4A11, CD8B, PSME2, ANK1, BMP2K, FPR2, BTK, DOCK6, IQGAP1, CSGALNACT2, GATA3, GDNF, CLUL1, METRN, ANXA3, ABR, IL15, FKBP15, EBP, PIERCE1, CHD8, FBRS, CD24, EWSR1,
COASY, CSTF1, ARIH2, LINC01558, RAB3GAP1, INPP1, BSPRY, ZNF586, EIF5A2, CASP3, UFM1, ACTG1, CD207, MAP4K5, CDC16, IMPDH1, BCLAF1, CD86, TSPAN6, CXCR4, GFI1B, PTMA, ANG, COPS8, ANAPC5,
CCHCR1, PYGL, GLI2, WIPI1, ARID4B, DDX19A, NRCAM, ANXA11, LSR, ACRV1, RBM15B

Set: CPC009 MCF7 24H-BRD-K55722623-10.0
